Down-regulated Insoluble Proteins In Cerebellum Of 8 Wk R6/2 Mice PXD004973
Mus musculus, Enrichr library HDSigDB Mouse 2021

Set type: gene signatures collected for Huntington's disease research
Resource: https://www.hdinhd.org/

Genes (9):
Sumo1, Jade2, Pacsin3, Spen, Cdk8, Cdk19, Rgs8, Pigu, Them6
